# BRD-K17896185_-666_MCF7_24.0_h_10.0_um

Organism: Homo sapiens
Source: Harmonizome dataset LINCS L1000 CMAP Signatures of Differentially Expressed Genes for Small Molecules
Set type: small molecule perturbation
Association: gene-small molecule associations by differential expression of gene following small molecule perturbation
Measurement: gene expression by L1000 assay

Increased expression (61):
- ACAT2 (acetyl-CoA acetyltransferase 2)
- ACSL1 (acyl-CoA synthetase long chain family member 1)
- CYP51A1 (cytochrome P450 family 51 subfamily A member 1)
- CYP1B1 (cytochrome P450 family 1 subfamily B member 1)
- ST6GALNAC2 (ST6 N-acetylgalactosaminide alpha-2,6-sialyltransferase 2)
- KIF3C (kinesin family member 3C)
- DHRS2 (dehydrogenase/reductase 2)
- FADS1 (fatty acid desaturase 1)
- FDFT1 (farnesyl-diphosphate farnesyltransferase 1)
- ECM1 (extracellular matrix protein 1)
- FADS2 (fatty acid desaturase 2)
- INSIG1 (insulin induced gene 1)
- SQSTM1 (sequestosome 1)
- GEM (GTP binding protein overexpressed in skeletal muscle)
- CD9 (CD9 molecule)
- SFN (stratifin)
- SQLE (squalene epoxidase)
- GDF15 (growth differentiation factor 15)
- ALDOC (aldolase, fructose-bisphosphate C)
- ELOVL5 (ELOVL fatty acid elongase 5)
- PLAU (plasminogen activator, urokinase)
- LSS (lanosterol synthase)
- APOD (apolipoprotein D)
- SPRY4 (sprouty RTK signaling antagonist 4)
- ACLY (ATP citrate lyase)
- NR2F2 (nuclear receptor subfamily 2 group F member 2)
- L1CAM (L1 cell adhesion molecule)
- OPN3 (opsin 3)
- SCNN1A (sodium channel epithelial 1 subunit alpha)
- HSD17B7 (hydroxysteroid 17-beta dehydrogenase 7)
- ME1 (malic enzyme 1)
- VAT1 (vesicle amine transport 1)
- ELOVL6 (ELOVL fatty acid elongase 6)
- PHLDA2 (pleckstrin homology like domain family A member 2)
- DUSP4 (dual specificity phosphatase 4)
- MSMO1 (methylsterol monooxygenase 1)
- IDI1 (isopentenyl-diphosphate delta isomerase 1)
- FASN (fatty acid synthase)
- ERG28 (ergosterol biosynthesis 28 homolog)
- ACSL3 (acyl-CoA synthetase long chain family member 3)
- GULP1 (GULP PTB domain containing engulfment adaptor 1)
- BHLHE40 (basic helix-loop-helix family member e40)
- AQP3 (aquaporin 3 (Gill blood group))
- LPIN1 (lipin 1)
- H1-0 (H1.0 linker histone)
- OSBPL8 (oxysterol binding protein like 8)
- LDLR (low density lipoprotein receptor)
- EBP (EBP cholestenol delta-isomerase)
- DDIT4 (DNA damage inducible transcript 4)
- NSDHL (NAD(P) dependent 3-beta-hydroxysteroid dehydrogenase NSDHL)
- SPRED2 (sprouty related EVH1 domain containing 2)
- DHCR24 (24-dehydrocholesterol reductase)
- HMGCS1 (3-hydroxy-3-methylglutaryl-CoA synthase 1)
- DHCR7 (7-dehydrocholesterol reductase)
- HMGCR (3-hydroxy-3-methylglutaryl-CoA reductase)
- SLC2A6 (solute carrier family 2 member 6)
- SCD (stearoyl-CoA desaturase)
- RDH11 (retinol dehydrogenase 11)
- NEU1 (neuraminidase 1)
- FDPS (farnesyl diphosphate synthase)
- CDKN1A (cyclin dependent kinase inhibitor 1A)

Decreased expression (9):
ADD3 AUTS2 BTG3 CA2 CCNE2 GBP1 ID1 ITM2A POLR2L
